Organism: Homo sapiens
Source: Harmonizome dataset NIBR DRUG-seq U2OS MoA Box Gene Expression Profiles
Set type: drug perturbation
Association: gene-drug perturbation associations by differential expression of gene following drug perturbation
Measurement: gene expression by RNA-seq

Increased expression (7):
PPDPF RHOG RPL31 NOP56 PGP MYL2 PQBP1

Decreased expression (4):
- CMTM8 (CKLF like MARVEL transmembrane domain containing 8)
- PI4K2A (phosphatidylinositol 4-kinase type 2 alpha)
- HOXA7 (homeobox A7)
- CIAO3 (cytosolic iron-sulfur assembly component 3)

Set: BA-28-JD87_1uM
Dose=1uM, Imatinib, Abl Kinase Inhibitors;Bcr-Abl Kinase Inhibitors;Inhibitors of Signal Transduction Pathways targeting ABL1, DDR1, KIT, PDGFRA, PDGFRB, PPARG (Novartis, 5291)
Link: https://pubchem.ncbi.nlm.nih.gov/compound/5291
